Set: BRD-K49061529_-666_HEPG2_6.0_h_10.0_um
Species: Homo sapiens
Database: Harmonizome dataset LINCS L1000 CMAP Signatures of Differentially Expressed Genes for Small Molecules
Set type: small molecule perturbation
Association: gene-small molecule associations by differential expression of gene following small molecule perturbation
Measurement: gene expression by L1000 assay

Increased expression (57):
1060P11.3 ADCY9 ARMCX2 CA11 CDC42EP3 CHN2 CHST15 CKM CRABP2 CRIM1 CTBP2 CYBRD1 CYTIP DRAM1 DUSP11 EEF1A2 FGFR2 FTH1 GULP1 H1-2 HMGB2 HYOU1 JCHAIN KCNJ2 MB
MMP2 MN1 MYBPC1 MYH2 MYL2 NEB NEFH NFE2L2 NPTX2 PDE4B PDGFRL PFKM PLK2 PRKAR2B RTN2 S100A8 SCUBE2 SMARCD3 SOD2 TBC1D9 TCF7L2 TFAP2A TMEM158 TNNC2 TNNT1
TPD52L1 TPM2 TTN TUBA1A ZNF217 ZNF586 ZNF652

Decreased expression (28):
- CD24 (CD24 molecule)
- CEACAM6 (CEA cell adhesion molecule 6)
- ARHGEF6 (Rac/Cdc42 guanine nucleotide exchange factor 6)
- GPC3 (glypican 3)
- AKR1C2 (aldo-keto reductase family 1 member C2)
- SORD (sorbitol dehydrogenase)
- TCIM (transcriptional and immune response regulator)
- RPS11 (ribosomal protein S11)
- S100B (S100 calcium binding protein B)
- S100P (S100 calcium binding protein P)
- ID1 (inhibitor of DNA binding 1)
- RBP4 (retinol binding protein 4)
- RPL38 (ribosomal protein L38)
- DNAJB1 (DnaJ heat shock protein family (Hsp40) member B1)
- APOE (apolipoprotein E)
- PCDH9 (protocadherin 9)
- STOM (stomatin)
- NEBL (nebulette)
- TGFBR2 (transforming growth factor beta receptor 2)
- GPRC5A (G protein-coupled receptor class C group 5 member A)
- APOA2 (apolipoprotein A2)
- AKR1C1 (aldo-keto reductase family 1 member C1)
- ZMIZ1 (zinc finger MIZ-type containing 1)
- PITX1 (paired like homeodomain 1)
- IFI44L (interferon induced protein 44 like)
- RNF167 (ring finger protein 167)
- STX1A (syntaxin 1A)
- PEBP1 (phosphatidylethanolamine binding protein 1)
